# PLAGL2

Organism: Homo sapiens
Source: Harmonizome dataset CM4AI KOLF21J CRISPRi Gene Perturbation Atlas
Set type: gene perturbation
Association: gene-gene perturbation associations by differential expression of gene A following perturbation of gene B
Measurement: gene expression by RNA-seq

pleiomorphic adenoma gene-like 2. Pleiomorphic adenoma gene-like 2 is a zinc-finger protein that recognizes DNA and/or RNA. [provided by RefSeq, Jul 2008] (NCBI Entrez Gene Database, 5326)

Increased expression (215):
PCDHB7, TAS2R1, MFAP5, UNC45B, ADAMTSL5, ABCG5, C1orf146, LCN12, TRIM42, SSTR3, NFAM1, ASB17, TMEM244, BHLHE22, PGBDF, SIRPB1, UMOD, GJB1, DMRTC1B, CEP295NL, GMNC, SPINK14, VPREB3, PASD1, GPD1,
AOC1, DNAH1, TRAF3IP3, GREM1, SPNS3, MNX1, CD34, ANXA2R, GNRHR, B3GNT6, BMP5, VCX, KL, HMX3, PRSS22, HRG, FEV, UGT1A9, FAM246C, SELL, PNPLA1, C7, S100P, TMEM179, CREB3L3,
BHLHA9, AMBP, TREX2, ADRB1, IFIT1B, LOC124904411, H4C14, MINDY4B, CAVIN2, GBP4, MCHR1, ACER1, TBC1D3L, PTGDR2, IRF8, CLEC12A, CARD18, FAM180B, IYD, IGFL4, IL22RA2, CABP4, TRIM15, PDE6A, HLX,
NDRG1, IRF5, CLDN2, OR2A5, FPR2, TAS2R3, TAS2R5, GPR4, PIGR, TRIM10, SHOX2, HAVCR1, NPBWR1, KLK3, APOC3, CGB1, C2CD4B, MUC13, MUC17, HPX, GCOM1, HAMP, CNTF, SLC14A2, EDN2,
HCRT, SYNE3, BTNL2, C11orf97, ISLR, PPP1R14D, ZNF843, NKX6-2, GPR150, POU4F1, DKK1, CLEC18B, PLA2G5, SFTA2, EOMES, NYX, ORM2, CHRNA2, VSTM1, OCM, PRSS38, IDI2, MOS, DCT, ALDH3A1,
MZB1, OR3A3, GH1, TOPAZ1, FOSB, PCDHGB1, DEFB134, CLPS, APOH, SCGB2A1, DES, TNFSF10, HSPB9, FZD1, DNAJC22, PPEF2, GPR12, TMEM132E, MYF5, NUTM2D, AIFM3, TTC21A, FGFR3, DPY19L4, ASTN2,
TNFRSF10C, PPP4R3B, CA1, CADM4, CYP19A1, COX10, CRLF3, LHX4, MGAT2, IL4R, NPL, FAM229A, SLC25A28, ELK4, DNAH6, TNFSF13, BEAN1, SNPH, MYO6, DUSP7, TUBG2, ZNF354A, NR1I2, TBCE, H2AC16,
NDUFAF6, PDZD8, ZNG1F, PSTPIP1, GTF2B, MKLN1, USB1, INAFM1, STRC, ACKR1, TRAPPC6A, TPM3, GNB1L, DNAJC19, HSPA2, PPEF1, CBX8, MAMLD1, GRIK4, DDRGK1, NSD1, MGAT5, FAM135A, NEMP2, KCTD8,
SPIN2A, SP3, LIMCH1, SH2B2, ZNF620, ACP2, KCNG1, IPMK, DYDC1, RASGRP1, DUSP28, MEGF11, RIC1, NUDT14, BACH1

Decreased expression (87):
- EPOP (elongin BC and polycomb repressive complex 2 associated protein)
- ASIC4 (acid sensing ion channel subunit family member 4)
- CCDC87 (coiled-coil domain containing 87)
- EBI3 (Epstein-Barr virus induced 3)
- KRTAP13-4 (keratin associated protein 13-4)
- ZC2HC1B (zinc finger C2HC-type containing 1B)
- SHISA3 (shisa family member 3)
- CNTN2 (contactin 2)
- MST1 (macrophage stimulating 1)
- POU3F2 (POU class 3 homeobox 2)
- AIPL1 (AIP like 1 HSP90 co-chaperone)
- CAPS (calcyphosine)
- FRG2C (FSHD region gene 2 family member C)
- TMPRSS5 (transmembrane serine protease 5)
- LRRC73 (leucine rich repeat containing 73)
- COL19A1 (collagen type XIX alpha 1 chain)
- SLC6A2 (solute carrier family 6 member 2)
- SIK1 (salt inducible kinase 1)
- UPB1 (beta-ureidopropionase 1)
- PCDHGB3 (protocadherin gamma subfamily B, 3)
- NOTUM (notum, palmitoleoyl-protein carboxylesterase)
- MAPK11 (mitogen-activated protein kinase 11)
- BTNL8 (butyrophilin like 8)
- ADAM8 (ADAM metallopeptidase domain 8)
- ADAM7 (ADAM metallopeptidase domain 7)
- LRRC24 (leucine rich repeat containing 24)
- ALDH3B1 (aldehyde dehydrogenase 3 family member B1)
- BHLHA15 (basic helix-loop-helix family member a15)
- KLK6 (kallikrein related peptidase 6)
- ERVV-2 (endogenous retrovirus group V member 2, envelope)
- RBM24 (RNA binding motif protein 24)
- NTN5 (netrin 5)
- TRIM5 (tripartite motif containing 5)
- INHA (inhibin subunit alpha)
- FAIM2 (Fas apoptotic inhibitory molecule 2)
- TMEM278 (transmembrane protein 278)
- ZNF177 (zinc finger protein 177)
- C2orf80 (chromosome 2 open reading frame 80)
- ZNF493 (zinc finger protein 493)
- MCM5 (minichromosome maintenance complex component 5)
- KALRN (kalirin RhoGEF kinase)
- HID1 (HID1 domain containing)
- SSBP4 (single stranded DNA binding protein 4)
- KIT (KIT proto-oncogene, receptor tyrosine kinase)
- COL1A1 (collagen type I alpha 1 chain)
- UBE2D3 (ubiquitin conjugating enzyme E2 D3)
- ARPC1B (actin related protein 2/3 complex subunit 1B)
- TMEM200C (transmembrane protein 200C)
- POM121 (POM121 transmembrane nucleoporin)
- BCL6 (BCL6 transcription repressor)
- ACCS (1-aminocyclopropane-1-carboxylate synthase homolog (inactive))
- TINCR (TINCR ubiquitin domain containing)
- MAML2 (mastermind like transcriptional coactivator 2)
- DYRK3 (dual specificity tyrosine phosphorylation regulated kinase 3)
- CA10 (carbonic anhydrase 10 (inactive))
- GULP1 (GULP PTB domain containing engulfment adaptor 1)
- PLAGL2 (PLAG1 like zinc finger 2)
- FAM3C (FAM3 metabolism regulating signaling molecule C)
- CFAP221 (cilia and flagella associated protein 221)
- PEBP4 (phosphatidylethanolamine binding protein 4)
- OR52A1 (olfactory receptor family 52 subfamily A member 1)
- SPDYE10 (speedy/RINGO cell cycle regulator family member E10)
- ARL8A (ARF like GTPase 8A)
- ZFP57 (ZFP57 zinc finger protein)
- AP2A2 (adaptor related protein complex 2 subunit alpha 2)
- STOML1 (stomatin like 1)
- DCAF12L1 (DDB1 and CUL4 associated factor 12 like 1)
- ERCC6L (ERCC excision repair 6 like DNA helicase)
- ANAPC16 (anaphase promoting complex subunit 16)
- ZNF516 (zinc finger protein 516)
- SLC9B1 (solute carrier family 9 member B1)
- OFD1 (OFD1 centriole and centriolar satellite protein)
- TUNAR (transmembrane neural differentiation associated intracellular calcium regulator)
- FNDC11 (fibronectin type III domain containing 11)
- FGF20 (fibroblast growth factor 20)
- BCR (BCR activator of RhoGEF and GTPase)
- LRWD1 (leucine rich repeats and WD repeat domain containing 1)
- MXRA8 (matrix remodeling associated 8)
- STX2 (syntaxin 2)
- PAWR (pro-apoptotic WT1 regulator)
- ATP9B (ATPase phospholipid transporting 9B)
- C8orf58 (chromosome 8 open reading frame 58)
- MFSD8 (major facilitator superfamily domain containing 8)
- PHC2 (polyhomeotic homolog 2)
- SPMIP11 (sperm microtubule inner protein 11)
- SNX13 (sorting nexin 13)
- RCOR1 (REST corepressor 1)
